# FBXO11

Organism: Homo sapiens
Source: Harmonizome dataset CM4AI KOLF21J CRISPRi Gene Perturbation Atlas
Set type: gene perturbation
Association: gene-gene perturbation associations by differential expression of gene A following perturbation of gene B
Measurement: gene expression by RNA-seq

F-box protein 11. This gene encodes a member of the F-box protein family which is characterized by an approximately 40 amino acid motif, the F-box. The F-box proteins constitute one of the four subunits of ubiquitin protein ligase complex called SCFs (SKP1-cullin-F-box), which function in phosphorylation-dependent ubiquitination. The F-box proteins are divided into 3 classes: Fbws containing WD-40 domains, Fbls containing leucine-rich repeats, and Fbxs containing either different protein-protein interaction modules or no recognizable motifs. The protein encoded by this gene belongs to the Fbxs class. It can function as an arginine methyltransferase that symmetrically dimethylates arginine residues, and it acts as an adaptor protein to mediate the neddylation of p53, which leads to the suppression of p53 function. This gene is known to be down-regulated in melanocytes from patients with vitiligo, a skin disorder that results in depigmentation. Polymorphisms in this gene are associated with chronic otitis media with effusion and recurrent otitis media (COME/ROM), a hearing loss disorder, and the knockout of the homologous mouse gene results in the deaf mouse mutant Jeff (Jf), a single gene model of otitis media. Alternatively spliced transcript variants encoding distinct isoforms have been identified for this gene. [provided by RefSeq, Jun 2010] (NCBI Entrez Gene Database, 80204)

Increased expression (193):
ABCA10 PDE1B KCNF1 SLC22A13 CLDN22 PRG4 LCA5L MID2 PAX5 MEOX1 SHISA3 TRPM8 HLF SYTL5 P2RY2 TEX13B IZUMO1 OR56A4 ITIH1 HCRTR2 TM4SF19 MYO16 LOC105378220 BTBD16 THEMIS
ALX4 LRRC8C-DT FMO1 SPMIP7 GNLY NDST4 OR51G2 NBEA ZFP57 GALR3 CYP27B1 CXCL2 TXNDC8 PPBP UNC45B PCDHB1 FOXA1 BGN GUCY2D ADAD2 ASPA MSC TMEM72 LCN12 TTLL8
NAA11 PRDM12 MYEF2 PAX8 PGBDF SEMA6D ADGRE2 TAF9B SMLR1 PROX2 ASB5 SELL TBX10 P2RX1 ZNF705D DNAAF1 CLDN14 CPNE8-AS1 CIMAP1C MDFIC2 MUCL3 CATSPERZ CLXN EPRS1 EIF2S3B
MLANA SDR16C5 HHEX GUCA1C NTRK1 PIGZ SIX3 OR5P3 TREM2 ZNF503 RS1 COX7A1 CCR3 FCGR2A BBS5 CLEC3A IRF7 LTBP2 RPS15 PRB4 TBC1D3I MMP12 PDK4 TAT P2RY10
MAB21L1 HPX ZNF626 GML BPIFB1 HSD17B13 CEBPE MR1 EBF2 KRT15 HSPB9 SCLY WDR76 MC5R ACKR1 RRH LY6G6C SLC17A2 DRC7 EOMES CXorf58 POU4F3 SPTA1 FAIM2 NOTCH4
CAPS2 SEL1L2 LHX2 CA5A AGAP2 GFRAL DOCK1 ABCB7 CDCA4 NUTM2B DCST1 DHX36 SLX1B TLN2 EEF1B2 IL23A BTBD19 CYP17A1 MEIG1 ADAM20 CHTF8 CD3G GPR179 PITX2 CHRDL2
PASD1 TGM4 TTC36 RGPD5 POU3F3 CHRM1 LAMP3 SLC22A7 ANXA8 PRAP1 KCNH3 GAD1 STEAP2 UBR3 CIB4 KSR2 HLCS GGPS1 PIP4K2C NEK1 EIF4E2 MAU2 GPR83 NOL10 RHEB
TTC39C HLA-DRA SLC7A14 ELMOD1 DHX16 STAC2 SPRY3 POLR3E LRRN1 CA5B CD81 EBPL SLC29A3 RBBP8 CCDC61 MLF2 CSAD SFRP2

Decreased expression (86):
C4orf51, MAP3K19, SLC7A10, FBXO4, SNTA1, NOXA1, ORM2, CHADL, MAN1C1, ZNF207, OR10A2, NIPSNAP3B, FLI1, LOC122526780, PSIP1, PNKP, MOGAT3, KCNJ4, SBF2, HLA-DPA1, MVK, RAD23A, TMPRSS11D, EZHIP, CCNP,
KASH5, BICRAL, NUP58, UFD1, RIPOR1, MCHR1, ACSL1, GCK, BARX1, CATSPERT, MSX1, CHRNB4, MMP13, SCARF2, LRRC32, TSNAXIP1, KRTAP5-11, ISLR, GPR68, F10, SLC14A1, LAIR1, CST6, CAMSAP1, TNS2,
DGAT2, BCL2L14, CLEC4A, TYMP, MARK1, PRCD, CLUL1, INTS10, BBS12, NUDT17, HID1, D2HGDH, ARL14EP, MCF2L2, TWF1, ZNHIT6, TRMT61B, EFCAB7, ONECUT1, GYPC, ASAP2, STAT1, PGGT1B, TUSC2, SNAPC2,
DSCAML1, TSPAN33, ATF1, TNFSF9, SCTR, TMEM86B, ZNF345, KLHL22, LEPROTL1, SLC22A15, KLRG2
